Organism: Homo sapiens
Source: CM4AI KOLF21J CRISPRi Gene Perturbation Atlas, Harmonizome

Up-regulated genes (206):
AADACL4, AARS1, ACAP3, ACKR5, ADAM18, AGAP2, AGO4, AHCTF1, AJAP1, AMELX, AMPD1, AOC1, ARHGAP21, ARL4D, ASCL3, B3GALNT1, C19orf67, CALML4, CAND1, CASQ2, CCDC195, CCDC42, CCDC9B, CCNQ, CD80,
CDH19, CDH9, CEACAM21, CEBPE, CENPS, CFAP184, CFAP206, CFDP1, CFH, CHRND, CIB3, CIMAP1C, CLDN16, CLEC18B, CLEC4D, CLEC5A, CLEC6A, CLEC7A, CMTM5, CNTF, CRK, CSNK2A3, CT55, CWC22, CXCR2,
CYP2W1, CYP4F22, DAO, DAPP1, DCAF8L2, DLG1, DMC1, DNAJB13, DOT1L, DRD5, DYNLRB2, EDN2, EIF5A, ELAVL4, ENPEP, ERMN, ERV3-1, ETNK1, FAM163A, FAM180B, FAM81B, FGF22, FGF7, FGFBP2, FMR1NB,
FNDC1, FOXD1, FPR1, FSHR, FUT3, GABRA6, GIMAP7, GJB3, GLT6D1, GMFG, GNG14, GOLGA7B, GOLGA8A, GPR35, GRAP, GTF3C3, GUCY1A1, GZMM, H3C6, HAO1, HAPLN2, HCN4, HEPACAM, HLA-DPA1, HRCT1,
IFITM5, INSRR, IRX1, ISYNA1, ITM2C, KCNJ5, KCNK7, KCNV1, KHDC1L, LGALS7, LHFPL7, LINC02798, LOC102724877, LRRC25, LRRK2, LYRM9, MAGEB1, MDH1B, MEIOB, MMRN1, MPP2, MTNR1B, MYH1, MYH6, MYLK2,
MYOM3, NIPAL4, NKX2-6, NMRK2, NRGN, NXPH1, NYAP2, OPRL1, OR5V1, OR8A1, PABPC5, PARP3, PASD1, PAX8, PDGFRB, PGBD4, PLA2G4D, PLAA, PLEKHA7, PRB2, PROK1, PRSS33, PTH2, PTPRH, RAB39B,
RAB7B, RCAN1, RTL9, RWDD3, SEC24A, SERTM2, SHLD1, SIRPD, SLC15A5, SLC22A24, SLC30A2, SLC32A1, SLC37A2, SLC39A5, SLC39A6, SMPD1, SPACA5, SPATA45, SPINT3, SPNS3, SPRR1B, SRL, SRMS, ST13, STING1,
SUN1, SUN3, SYNE3, TAS1R1, TAS2R13, TAS2R42, TAT, TEAD3, TEX26, TEX55, TLE2, TMEM163, TMEM181, TMEM271, TMEM71, TMEM97, TREM2, TREX2, TSGA13, UMOD, UPP1, WNT2, WNT3A, WNT8B, WT1,
ZC2HC1B, ZC3H7A, ZNF280A, ZNF639, ZNF679, ZNF823

Silenced gene: ZSCAN9
